Organism: Homo sapiens
Source: Enrichr library RNAseq Automatic GEO Signatures Human
Set type: genes differentially expressed between conditions of a GEO RNA-seq study

Up-regulated or higher (250):
AC005307.3, ANLN, ARHGAP11A, ASF1B, ATAD2, ATAD5, AURKB, BARD1, BIRC5, BLM, BRCA1, BRCA2, BRIP1, BUB1, BUB1B, C19orf48P, C21orf58, CCDC138, CCDC15, CCNA2, CCNB2, CCNE1, CCNE2, CCNF, CDC20,
CDC25A, CDC45, CDC6, CDC7, CDCA2, CDCA4, CDCA5, CDCA8, CDH24, CDK1, CDK2, CDKN2C, CDT1, CENPE, CENPF, CENPH, CENPI, CENPK, CENPM, CENPN, CENPO, CENPU, CENPW, CEP55, CHAF1A,
CHAF1B, CHEK1, CHTF18, CIP2A, CIT, CKAP2, CKAP2L, CKS2, CLSPN, CRABP2, DCLRE1B, DDIAS, DDX11, DEK, DEPDC1, DHFR, DLGAP5, DNA2, DNMT1, DONSON, DSCC1, DSN1, DTL, DTYMK, E2F1,
E2F2, E2F8, ERCC6L, ERLIN1, ESCO2, ESPL1, EXO1, FAM111B, FANCA, FANCD2, FANCE, FANCG, FANCI, FANCL, FBXO5, FEN1, FIGNL1, FIRRM, FOXM1, GINS1, GINS2, GINS3, GINS4, GMNN, GPRIN1,
GTSE1, H1-1, H2AC11, H2AC16, H2AC4, H2AZ1, HAUS5, HAUS8, HELLS, HJURP, HMGB2, IQGAP3, KIF11, KIF14, KIF15, KIF18B, KIF20A, KIF20B, KIF22, KIF23, KIF2C, KIF4A, KIFC1, KNL1, LIG1,
LIN9, LMNB1, LRR1, MAD2L1, MASTL, MCM10, MCM2, MCM3, MCM4, MCM5, MCM6, MCM7, MCM8, MELK, MIS18A, MKI67, MMS22L, MND1, MSH2, MSH6, MYBL1, MYBL2, MYO19, NCAPD3, NCAPG,
NCAPG2, NCAPH, NCAPH2, NDC80, NEIL3, NEK2, NEMP1, NPTX1, NUF2, NUP155, NUP210, NUSAP1, OIP5, ORC1, ORC6, PASK, PBK, PCLAF, PCNA, PEG10, PIMREG, PKMYT1, PLK1, PLK4, POC1A,
POLA1, POLA2, POLD1, POLD3, POLE, POLQ, POLR1E, PPAT, PPIF, PRC1, PRIM1, PRR11, PSMC3IP, PXMP2, RACGAP1, RAD18, RAD51, RAD51AP1, RAD54L, RANBP1, RBL1, RECQL4, RFC2, RFC3, RFC4,
RFC5, RFWD3, RMI1, RNASEH2A, RRM1, RRM2, SACK1D, SASS6, SGO1, SGO2, SHCBP1, SKA1, SKA3, SLF1, SMC2, SMC4, SPAG5, SPC24, STIL, STRA13, SUV39H1, TACC3, TCF19, TCOF1, TFDP1,
TIMELESS, TIPIN, TK1, TMEM97, TONSL, TOP2A, TOPBP1, TPX2, TRIP13, TROAP, TTK, TUBG1, TYMS, UBE2C, UBE2T, UHRF1, USP1, USP37, WDHD1, WDR62, WDR76, XRCC3, ZGRF1, ZNF367, ZWINT

Down-regulated or lower (250):
BKGD ZSCAN26 FBXL2 ITGA2 RRAGB CRYL1 ZNF397 PIK3R1 TMEM139 ZKSCAN1 RNF122 SEC31B HDHD2 SPG11 IP6K2 FBXO38 EFHC1 TBC1D19 BTN3A3 RPAIN RNF185 RGL1 CCNG2 SUMF1 BTN2A2
GCNT3 C1QL3 EPHA4 FBXO32 CD69 BMF CHMP4C MLH3 RSPH3 IRF6 EXOC4 TLCD5 CALCOCO1 GRAMD2B RHEX L3MBTL3 YPEL2 ATP6V0A1 RIN2 ZNF702P SMIM3 KLHL20 PFKFB2 FANK1 COL1A2
SESN3 ATP9A TMLHE TXNIP TNFRSF10C AC108938.5 RNF14 DGKA GOLGB1 CTD-2554C21.2 RASGRF2 PIK3IP1 VPS41 THBS3 TPK1 GLRX ANGEL1 CYP2R1 BBS4 CDON UNC13B CROT RESF1 ZNF248 MYOF
APPL2 ZNF250 AP005901.1 PAK3 NMRK1 NBPF12 TCP11L2 IGKV1OR-2 TP53INP1 OXSM TMEM178A SVIL DGLUCY GEMIN8 RP11-95M15.2 BOD1L1 COG2 ZNF224 BTN3A1 DNAAF9 ZNF606 KDM5B RHOQ NEK3 SYTL2
CFLAR GOLGA5 CDC16 ECHDC2 PARP4 SYT11 ISCU RPL23AP82 FAM229B TVP23C-CDRT4 ACSM3 ACP6 PCDHGB5 ICA1 VPS39 ZNF32 ARHGEF37 BP-21264C1.1 TSC1 FOXL2NB RPL32P29 PLXDC2 FUCA1 GADD45A PPFIBP1
MTMR11 CTD-2192J16.20 RASSF4 CBLB SFXN3 ARMH4 TNFSF4 IFT46 DAB2 LIN7A ATP6V1B2 ZNF621 ZNF33B FBXO25 TMOD2 APH1B USP54 DOCK11 CASP4 DHRS3 FRMD5 ALDH5A1 CRMP1 CAT CGNL1
NIPAL3 NDUFS2 TSC22D1 ZNF561 VPS8 CPQ ANTXR1 VWA5A LIMS3 ARRDC4 ARL2BP PLPP3 RWDD2A ANTXR2 TCTN1 CCZ1 OPHN1 MORN4 XPC TRIM4 STK36 WDR48 CCNDBP1 BHLHE41 PDE5A
RP11-686D22.7 TBCK ERMAP AKTIP CYRIA EXOC1 IFT20 ZNF528 BDH2 ZNF780A SGIP1 MEX3A WIPI1 PHKB ZNF75D SLC19A1 CDR2 POSTN DRAM1 ZNF320 OGT GPCPD1 ACCS LMBR1L HERPUD1
BEND7 THNSL2 MTIF3 PRKAB1 SYNC MAP3K12 RETREG1 UGT2B7 HSPB8 RP11-7F17.1 ZNF605 ARHGEF28 DYNC2LI1 RPL23AP7 TRIM32 ZFP90 C22orf23 SLC22A5 KMT5B GPR137B DUSP10 AGO4 TSPAN31 SESN1 ABLIM1
NUS1P2 ZNF154 AP3S2 ZNF555 BTG2 ATM DHX32 ST6GAL1 CALHM5 GTF2IRD2B IFT38 CTHRC1 PLA2R1 BMAL1 PAFAH2 LRRC37A16P ZNF252P TNFRSF10B PTPRM RP11-903H12.5 ZNF84 KCTD4 ZNF81 C1RL SLC2A11

Gene list: Jc Polyomavirus Controlled Ifn-Induced GSE135833 2
Study: GSE135833
